CPD001 PC3 24H-nocodazole-10.0
Homo sapiens, Enrichr library LINCS L1000 Chem Pert

Set type: genes differentially expressed after treatment with a drug or compound
Resource: https://clue.io/

Up-regulated or higher (51):
- CHRNA4 (cholinergic receptor nicotinic alpha 4 subunit)
- NPBWR2 (neuropeptides B and W receptor 2)
- MAU2 (MAU2 sister chromatid cohesion factor)
- ACTL8 (actin like 8)
- LAMP5 (lysosome associated membrane protein 5)
- ATP11B (ATPase phospholipid transporting 11B (putative))
- CTBP2 (C-terminal binding protein 2)
- BRCA2 (BRCA2 DNA repair associated)
- CYP2R1 (cytochrome P450 family 2 subfamily R member 1)
- CITED2 (Cbp/p300 interacting transactivator with ED-rich tail 2)
- APOC4 (apolipoprotein C4)
- SLC35A1 (solute carrier family 35 member A1)
- DCTN5 (dynactin subunit 5)
- PPAT (phosphoribosyl pyrophosphate amidotransferase)
- AAK1 (AP2 associated kinase 1)
- HTR3A (5-hydroxytryptamine receptor 3A)
- TACC2 (transforming acidic coiled-coil containing protein 2)
- EMC7 (ER membrane protein complex subunit 7)
- PTGES (prostaglandin E synthase)
- LMX1B (LIM homeobox transcription factor 1 beta)
- CORIN (corin, serine peptidase)
- DAP (death associated protein)
- ACTL7B (actin like 7B)
- HOMER2 (homer scaffold protein 2)
- ACTL7A (actin like 7A)
- SMYD3 (SET and MYND domain containing 3)
- ACKR4 (atypical chemokine receptor 4)
- IMPG1 (interphotoreceptor matrix proteoglycan 1)
- AQP1 (aquaporin 1 (Colton blood group))
- CSNK1G1 (casein kinase 1 gamma 1)
- PNLIPRP2 (pancreatic lipase related protein 2 (gene/pseudogene))
- CAPN1 (calpain 1)
- MBNL1 (muscleblind like splicing regulator 1)
- PHKB (phosphorylase kinase regulatory subunit beta)
- ITGB5 (integrin subunit beta 5)
- HS6ST1 (heparan sulfate 6-O-sulfotransferase 1)
- RARB (retinoic acid receptor beta)
- PMP22 (peripheral myelin protein 22)
- AP2S1 (adaptor related protein complex 2 subunit sigma 1)
- EPB41L2 (erythrocyte membrane protein band 4.1 like 2)
- PLEKHM1 (pleckstrin homology and RUN domain containing M1)
- HECA (HECA ribonucleoprotein granule regulator)
- CLDN7 (claudin 7)
- BET1 (Bet1 golgi vesicular membrane trafficking protein)
- ANXA11 (annexin A11)
- VIPAS39 (VPS33B interacting protein, apical-basolateral polarity regulator, spe-39 homolog)
- EPHX2 (epoxide hydrolase 2)
- GYG2 (glycogenin 2)
- ABCD3 (ATP binding cassette subfamily D member 3)
- ASGR2 (asialoglycoprotein receptor 2)
- FTSJ1 (FtsJ RNA 2'-O-methyltransferase 1)

Down-regulated or lower (59):
ABCD1, ADCY9, ADM, AFF1, AKAP13, AKTIP, ALDH7A1, ANKRD12, ANXA2P1, ANXA2P2, AP1M2, ARHGEF18, ASF1A, ATG9A, AXIN1, BDH2, BMAL1, BTF3, CACNA1I, CCHCR1, CCL5, CD81, CHRNA3, CHRNA4, CLN3,
CNOT3, COLGALT2, COPS7B, COPS8, CPNE6, CREB3L1, DYRK1B, ECPAS, EDEM1, EHMT1, ELL, ETF1, FBXO9, GLUL, GPD2, HFE, HUS1, IFI44L, IL22RA1, INF2, ITGA2, KIAA0319L, KLK13, LPCAT4, LSR,
NOC2L, NRSN2, NTRK2, NVL, PCMT1, PIN1, PLEKHH3, PRAMEF11, RPAP1
